Gene set: Genes Down-Regulated In NPCs After HTT Knock Down GSE118088
Species: Homo sapiens
Database: Enrichr library HDSigDB Human 2021
Study: GSE118088
Set type: gene signatures collected for Huntington's disease research
Resource: https://www.hdinhd.org/

Genes (514):
A4GALT, ACVRL1, ADAM12, ADAMTS6, ADAMTSL2, ADGRA2, ADGRF4, ADGRG1, ADGRL4, AFAP1L2, AFF3, AK4, AK4P3, ALDH1A3, ANGPT2, ANGPTL4, ANK1, ANK3, ANKRD37, AP2A1, APBA1, ARHGAP24, ARHGEF6, ARRDC4, ASIC4,
ASPNAT, ASS1, ATP1A3, ATP1B1, ATP1B2, ATP8A2, B3GALNT1, B3GAT1, BAALC, BCAM, BEGAIN, BEX1, BEX2, BRINP2, BSCL2, BTBD17, C1QL1, C5AR1, C7, CACNA1H, CACNA2D1, CACNG7, CADPS, CALB1, CALCR,
CARD6, CBLN2, CCDC152, CCDC3, CCKBR, CCSER1, CD36, CD68, CD82, CD99, CDC42BPG, CDH11, CDH7, CDH8, CDKN2A, CDKN2B, CEND1, CFAP77, CHRNA3, CHRNB4, CHST1, CILP2, CKB, CLEC18A, CLEC18B,
CLEC18C, CLIC6, CMKLR1, CMYA5, CNIH2, CNR1, CNTN3, CNTN5, CNTNAP2, COL14A1, COL1A1, COL1A2, COL25A1, COL3A1, COL4A3, COL4A4, COL4A6, COL5A2, COL5A3, COL6A2, COL8A1, COMT, COPZ2, CPLX2, CPNE4,
CPNE7, CRH, CRHBP, CRIP1, CRPPA, CRYM, CSMD1, CSPG4, CTHRC1, CXCR4, CYTL1, DACH1, DACT1, DCLK1, DDC, DIRAS1, DKK1, DKK4, DLGAP1, DMRT3, DMRTA1, DMTN, DNAJC5B, DPYSL3, DUSP1,
DUSP10, DUSP26, EDNRA, EEF1A2, EEPD1, EGFL7, EGLN3, EGR3, EHHADH, EMID1, EMILIN2, EMX2, EMX2OS, ENOX1, EPB41L4B, EPCAM, EPHA4, EPHA7, EPHB1, EPS8L2, EYA4, F10, F12, FABP4, FAIM2,
FAM181B, FAM50B, FAP, FAT3, FBLN2, FER1L4, FGF14, FGFR3, FIBCD1, FIBIN, FN1, FOXF1, FOXS1, FRRS1L, FYB2, FZD10, G0S2, GABRA5, GABRB3, GABRG3, GAS6, GATA6, GCH1, GCHFR, GCK,
GCNT2, GIPC3, GIPR, GLIS1, GNAZ, GPC3, GPR153, GPR160, GPR83, GPR87, GRIA1, GRIA3, GRIK2, GRIN3A, GRTP1, GUCA1A, GUCA1ANB-GUCA1A, H2AC18, H2AC19, H2AC4, H2AC8, H4C1, H4C11, H4C12, H4C13,
H4C14, H4C15, H4C16, H4C2, H4C3, H4C4, H4C5, H4C6, H4C8, H4C9, HABP2, HAPLN1, HDAC9, HHIPL1, HIC1, HLA-DQB1, HLA-DQB2, HLA-DRB1, HLA-DRB3, HLA-DRB4, HLA-DRB5, HPCAL4, HR, HS3ST2, HS6ST2,
HSPA2, HSPA4L, HTRA3, HTT, ID4, IER5, IFITM10, IGF2, IGLON5, IL18R1, IL1R1, INA, INAFM1, INHBB, INPP5D, IQSEC3, IRAK1, ITGA11, ITM2C, JAG2, JUNB, KCNG1, KCNH2, KCNIP1, KCNMB2,
KCTD12, KCTD16, KCTD20, KIF26A, KITLG, KLF5, KLF9, KLHL4, KREMEN2, LAMC2, LAMP3, LAMP5, LDLRAD4, LGI1, LGR5, LHX1, LINGO1, LIPH, LMO1, LMTK1, LOX, LRRTM2, LRRTM3, LYNX1, LYNX1-SLURP2,
MAP7D2, MAPK11, MAPK13, MARVELD2, MFAP4, MKRN3, MMP23B, MMP7, MPZL3, MS4A6A, MS4A6E, MSX2, MYBPHL, NANOS1, NCKAP5, NEBL, NEFL, NEIL2, NETO1, NEURL1, NFIA, NID2, NKAIN2, NLGN3, NME3,
NOS1, NOS2, NPNT, NPPC, NPTX1, NQO2, NR2F1, NRG1, NRG3, NRP2, NSG1, NT5E, NTRK3, NTS, OCA2, OLFM2, OLFM3, OLFML2B, OSBP2, OTX1, OTX2, P2RY1, P2RY14, PAMR1, PCDH10,
PCDH15, PCDH17, PCDH8, PCDHGA10, PCDHGB4, PCSK1, PDE1A, PDE1B, PDE1C, PDE4A, PDIA3, PDLIM1, PDLIM3, PDPN, PEDS1, PEDS1-UBE2V1, PEX5L, PGAM2, PGM5, PHYHIPL, PIK3AP1, PIK3CG, PLAUR, PLCL2, PLEKHA6,
PLPPR2, PLVAP, PLXNA2, PNMA3, PNMT, POSTN, POU2F2, POU3F1, PPP1R1A, PPP2R2B, PRDM16, PRKG1, PRPS1, PRR7, PRRT4, PRRX1, PRUNE2, PSD, PTCHD4, PTGDS, PTGER4, PTHLH, PTP4A3, PTPRN, PTPRZ1,
PTX3, PYGM, RAB7B, RAPGEF5, RASGEF1A, RCAN2, RCN3, REEP1, REPS2, RETREG1, RGS16, RGS8, RGS9, RHOH, RIPK4, RNF128, RNF144B, RNF212, ROBO2, RPP25, RPS6KA6, RTN4RL1, RUNX1T1, RUNX3, RYR2,
SAT1, SBSPON, SCN7A, SDC2, SEMA3A, SEMA6D, SEPTIN5, SERINC3, SERPINB9, SERPINF1, SGCD, SGK1, SHC4, SHISA2, SIGIRR, SLC16A3, SLC17A9, SLC2A12, SLC30A8, SLC6A17, SLC6A9, SLC7A4, SLC8A3, SLC9A7, SLIT3,
SLITRK5, SMOC1, SMTNL2, SNED1, SOD3, SORCS1, SOX1, SOX5, SOX8, SP8, SPATA18, SPNS2, SPOCK1, SPOCK2, SPON2, SRPX2, ST6GAL2, ST6GALNAC5, STAC, STARD10, STC1, STEAP3, STIM2, STMN2, STUM,
SULF1, SULF2, SV2C, SYNE3, SYNPR, SYT4, SYT7, SYTL1, TAFA2, TENT5A, TFF1, TFPI, TH, THBD, THBS2, THBS4, TINAGL1, TLR4, TM4SF1, TMCC3, TMED10, TMEM132B, TMEM132C, TMEM160, TMEM190,
TMOD1, TNFAIP2, TNFRSF10A, TNFRSF10B, TNFRSF10C, TNFRSF10D, TNFRSF18, TNFSF10, TNNI1, TOX3, TRH, TRIM55, TSHZ2, TSPAN11, TSPO, TTC29, TTYH1, TTYH2, UNC13A, UNC5A, UNC5D, UNC80, VAT1L, VCAN, VEGFA,
VGLL3, VMO1, VSNL1, WFDC1, WFIKKN1, YWHAZ, ZAP70, ZDHHC23, ZFP28, ZFP42, ZFPM2, ZMAT3, ZMAT4, ZNF469
